Organism: Homo sapiens
Source: Enrichr library RNAseq Automatic GEO Signatures Human
Set type: genes differentially expressed between conditions of a GEO RNA-seq study

Up-regulated or higher (250):
ARID4A, LGALS1, RNF213, E2F8, MAGI3, HSD17B11, SESN3, CTDSP2, H3C2, RP5-864K19.6, BCL9, YPEL4, MTCO1P48, BBC3, CYB5B, ZMYM3, PDGFRA, CMBL, JUNB, FADS2, NOVA2, CTDSP1, S100PBP, ARMCX2, NUAK1,
CCNG2, VEZF1, ALPK1, IDH1, RMI2, C18orf54, H2BC7, ERBIN, GTF2F2, RUNDC3B, H3C6, ZSCAN31, SCRN3, GRID2, TTYH3, TP53TG3HP, BTG2, AHNAK2, ADA, FAM111B, LAMB2, WDR72, ARRDC3, RNF185, E2F2,
IP6K2, DEPP1, OLFML3, ARL4C, CARD6, PRKG2, DDB2, CEP55, CHIC2, PDLIM2, SHOC1, ARMCX3, TUBA1A, SORBS3, NOTCH3, TMEM200C, POTEM, HPS4, IQGAP1, TMSB4X, NAALADL2, ANXA2, ADAM7, HOXA3, NCOA2,
BMF, MAF, H1-1, FDPS, HCG27, MSMO1, CDKN1A, PNRC1, TNRC6B, JUND, KLF6, TMEM106C, EPCAM, FADS1, CLDN4, DPYSL2, PBX2, IQGAP3, ABLIM1, ZNF608, CAMK4, H1-0, PLCXD2, HAPLN1, DDR1,
ZBTB4, NYNRIN, HELZ2, TUBG2, IRF2, STARD4, PDE5A, PPP1R18, PTP4A3, TNFSF9, IL15, ZFTRAF1, DMRTA1, TCF19, EHBP1L1, MVK, VANGL2, HAUS4, MCM5, MTUS1, ATXN1, SPEG, RHOF, FDFT1, AKAP3,
H2BC21, LASP1, MYL6, HMGB2, NPC1, LRRTM4, TIMP2, RESF1, PMEL, PLCB2, ZNF821, SRGAP2, UTRN, SPTAN1, APOBEC3B, SUOX, SYNE2, MAGED2, ABHD4, PRIM2, NLGN2, AHNAK, RHOC, LRRC37A4P, HMGCS1,
CACNB1, ZBTB7B, HOXC6, SLC25A24, H1-12P, LRRC37A2, AJUBA, PHTF1, ANXA1, SLC6A16, GPSM3, TSC22D1, HOXC11, MOV10, CALM1, ENO2, GCOM1, PIM1, CDK2, WDR76, MASTL, FERRY3, LRRC1, HOXB3, WBP1L,
NTM, PJA2, ZNF217, SGCB, NXT2, FOXH1, CENPI, CSDC2, CDKN1B, ACKR1, CLIP4, ZNF107, CD70, ZFAND2B, STARD5, TUFMP1, ARHGEF40, MAP1A, TP53TG3E, SPARC, ORAI3, TLR6, CDSN, CAV1, KDM4A,
LRP1, MAP3K9, ZBTB20, CYTH2, PLAC8, CHD2, NEURL1B, SLCO1A2, MYO10, AP000769.1, H4C5, FRMD5, JAKMIP2, GPR19, TSPAN18, PARP9, AC027612.6, INPPL1, MTHFR, ULK1, ARHGAP29, BCL9L, RP11-294C11.11, HHLA1, SCD,
SSBP2, RP1-34B20.21, LAMA5, NPC2, KIF3C, CSAG2, ZC2HC1A, SHROOM3, KLF7, PDP1, DDAH2, LPAR5, TMSB10, LZTS2, CKAP2L, ZFP36L1, SKA2, ZFTA, CIT, COL5A2, KMT2E, NFATC4, MIDN, SPN, POU6F2

Down-regulated or lower (250):
HSPA4, MYC, KLHL18, F11R, SORD, SLC43A3, NBPF20, NFATC2, B4GALT2, ZNF474, TCIM, NOP58, CAMKV, NAA25, ODC1, LAMA1, SLFNL1, EBNA1BP2, AC005682.6, SLC22A23, THAP11, SLC7A5, TMEM150C, WNT10B, TXNDC5,
PUS1, RPL19, POLD2, IARS1, BAG1, NOP16, RRP7BP, RP11-756P10.7, GTF3A, BZW2, MARS2, MOCS3, TAF4B, GGCX, FBXO41, MTND5P11, SLC7A6, IDH3B, PUS7, KCTD12, URB1, RP13-582O9.6, KRR1, NUCLEOLIN, CR2,
PDCD11, TXNIP, BNIP3P4, WDR36, EIF3B, OTUD4, SHMT2, FAM86B1, RAN, ST3GAL1, DGAT2, CLUH, PPIF, KLHL31, PA2G4, LRIG1, TYSND1, GPI, KRT81, PDCD2, NOMO3, PNP, HSPD1, NOP56, SPHK1,
SLC7A2, NOL6, ADGRE2, DDX10, ZNF324, MYBBP1A, GEMIN5, SLCO5A1, NBPF8, TOMM5, DKC1, CH17-472G23.4, SLCO4A1, GAPDHS, TRIM44, OXLD1, CNBP, SERHL2, SLC6A6, KBTBD11, TAP2, NBPF14, MTATP6P1, WDR35, POLR1B,
GOLGA6L6, YY1P1, NAT10, TNC, TSLIG3A, ATP6V0A1, SIAE, ARMC6, NBPF26, SNAPC5, EEF1G, FZD8, MT-CO2, BLTP2, DCAF4, RP11-12A20.4, LEF1, MDN1, NFKB1, INSL4, ASPH, PRMT3, CTPS1, FAT1, ADCYAP1R1,
ANKRD30BP2, ERCC2, LAMC1, RRP9, RP11-296A16.1, MELTF, ZNF667, MIR9-1HG, FAM222A, RGS16, RSL1D1, USP36, SLC6A15, DUSP2, WDR43, NDUFV1, HINT3, IGFN1, VDAC1, BDNF, MBLAC2, RANBP1, UTP25, TNFRSF21, KLHL21,
SLC1A3, IL6, IPO7, NSUN2, NFKBIZ, SIK1, BCL11A, PDZRN3, DNALI1, RP11-646I6.3, NPM1, RPS3, LRPPRC, SUSD5, SLC25A39, KRTAP2-3, MT-ND3, XPO5, RCL1, CAMK2N2, SLC5A6, TASOR2, RIOX2, CTC-479C5.12, ATP6V0B,
CD44, SPATA4, SLC25A37, NPIPB5, PHB1, MTHFD1L, OLIG2, FBXL22, ACSL1, PTDSS2, ADAT2, RP11-12A20.6, BMS1, TRNT1, DHODH, ESRRA, RRS1, SCFD2, GSPT1, PYCR3, FBXO10, TSFM, LDHBP1, MTND4P12, DGKI,
CTRL, PRTG, ERMAP, GALNT14, SIGMAR1, YBX1, PDE10A, PTDSS1, TRIML2, PRMT6, GEMIN4, SRSF1, ARC, ZNF79, PTPRN, SLC25A26, TRIB1, ADPRHL1, RPL8, SLC16A1, PALS2, GTF3C4, ACTA2, RRP8, MAT2A,
LAMC3, THPO, SMIM11, HK2, NUS1, TMEM147, YBX3, GLT8D1, TP53TG3C, KRABD2, NOLC1, NBPF19, UTP3, SACS, SPNS2, DDX21, DPH2, PTGDR2, FABP5, PSKH1, RP11-460N11.2, AK2, KCNQ3, AGPAT4, YBX2

Gene list: Gro-Seq Control Myc-Induced U2Os GSE66928 1
Study: GSE66928
